# BRD-K37687095_AZD-8330_HA1E_24_h_1.11_um

Organism: Homo sapiens
Source: Harmonizome dataset LINCS L1000 CMAP Signatures of Differentially Expressed Genes for Small Molecules
Set type: small molecule perturbation
Association: gene-small molecule associations by differential expression of gene following small molecule perturbation
Measurement: gene expression by L1000 assay

Increased expression (61):
- SPARCL1 (SPARC like 1)
- IFI6 (interferon alpha inducible protein 6)
- TACSTD2 (tumor associated calcium signal transducer 2)
- HSPB8 (heat shock protein family B (small) member 8)
- ATF3 (activating transcription factor 3)
- BAMBI (BMP and activin membrane bound inhibitor)
- GBP1 (guanylate binding protein 1)
- IDO1 (indoleamine 2,3-dioxygenase 1)
- RGS1 (regulator of G protein signaling 1)
- PIK3C2B (phosphatidylinositol-4-phosphate 3-kinase catalytic subunit type 2 beta)
- GNAI1 (G protein subunit alpha i1)
- FAM107A (family with sequence similarity 107 member A)
- NNMT (nicotinamide N-methyltransferase)
- ASPN (asporin)
- HLA-DQA1 (major histocompatibility complex, class II, DQ alpha 1)
- COMP (cartilage oligomeric matrix protein)
- FGFR2 (fibroblast growth factor receptor 2)
- STAT1 (signal transducer and activator of transcription 1)
- AUTS2 (activator of transcription and developmental regulator AUTS2)
- INHBA (inhibin subunit beta A)
- MX1 (MX dynamin like GTPase 1)
- SLC1A4 (solute carrier family 1 member 4)
- MPPED2 (metallophosphoesterase domain containing 2)
- IRF9 (interferon regulatory factor 9)
- MGP (matrix Gla protein)
- GPNMB (glycoprotein nmb)
- IFI44L (interferon induced protein 44 like)
- CYP4B1 (cytochrome P450 family 4 subfamily B member 1)
- ISG15 (ISG15 ubiquitin like modifier)
- IFI27 (interferon alpha inducible protein 27)
- WARS1 (tryptophanyl-tRNA synthetase 1)
- NAV2 (neuron navigator 2)
- ITM2A (integral membrane protein 2A)
- SERPINF1 (serpin family F member 1)
- IFIT1 (interferon induced protein with tetratricopeptide repeats 1)
- TAP1 (transporter 1, ATP binding cassette subfamily B member)
- NEDD9 (neural precursor cell expressed, developmentally down-regulated 9)
- CELF2 (CUGBP Elav-like family member 2)
- COL3A1 (collagen type III alpha 1 chain)
- LAMP2 (lysosome associated membrane protein 2)
- NUPR1 (nuclear protein 1, transcriptional regulator)
- ICAM1 (intercellular adhesion molecule 1)
- PLPP1 (phospholipid phosphatase 1)
- KRT23 (keratin 23)
- TNFSF10 (TNF superfamily member 10)
- CFLAR (CASP8 and FADD like apoptosis regulator)
- PTGIS (prostaglandin I2 synthase)
- SORBS1 (sorbin and SH3 domain containing 1)
- IRF7 (interferon regulatory factor 7)
- NEFH (neurofilament heavy chain)
- PLSCR1 (phospholipid scramblase 1)
- CXCL10 (C-X-C motif chemokine ligand 10)
- PDLIM3 (PDZ and LIM domain 3)
- CD47 (CD47 molecule)
- CXCL9 (C-X-C motif chemokine ligand 9)
- DCN (decorin)
- SULF1 (sulfatase 1)
- AMFR (autocrine motility factor receptor)
- 1060P11.3
- ATP6V0E1 (ATPase H+ transporting V0 subunit e1)
- NEBL (nebulette)

Decreased expression (33):
- AKR1B1 (aldo-keto reductase family 1 member B)
- AKR7A2 (aldo-keto reductase family 7 member A2)
- ALDH1A1 (aldehyde dehydrogenase 1 family member A1)
- ANXA5 (annexin A5)
- ASPH (aspartate beta-hydroxylase)
- CCND1 (cyclin D1)
- CDC20 (cell division cycle 20)
- DKK1 (dickkopf Wnt signaling pathway inhibitor 1)
- F13A1 (coagulation factor XIII A chain)
- FABP5 (fatty acid binding protein 5)
- FJX1 (four-jointed box kinase 1)
- FOSL1 (FOS like 1, AP-1 transcription factor subunit)
- GLRX (glutaredoxin)
- HMGA2 (high mobility group AT-hook 2)
- HOXB6 (homeobox B6)
- ITGB5 (integrin subunit beta 5)
- KCTD12 (potassium channel tetramerization domain containing 12)
- MS4A1 (membrane spanning 4-domains A1)
- MYBL1 (MYB proto-oncogene like 1)
- PEG10 (paternally expressed 10)
- PLAT (plasminogen activator, tissue type)
- RANBP1 (RAN binding protein 1)
- RRS1 (regulator of ribosome synthesis 1)
- SCML1 (Scm polycomb group protein like 1)
- SFRP1 (secreted frizzled related protein 1)
- SRSF10 (serine and arginine rich splicing factor 10)
- STEAP3 (STEAP3 metalloreductase)
- SULT1C2 (sulfotransferase family 1C member 2)
- TFF1 (trefoil factor 1)
- TGFBR2 (transforming growth factor beta receptor 2)
- TM4SF1 (transmembrane 4 L six family member 1)
- VCAN (versican)
- XIST (X inactive specific transcript)
